Organism: Homo sapiens
Source: Harmonizome dataset Tahoe Therapeutics Tahoe 100M Perturbation Atlas
Set type: drug perturbation
Association: gene-drug perturbation associations by differential expression of gene following drug perturbation
Measurement: gene expression by RNA-seq

Increased expression (34):
AKAP12, MYH9, TOP1, PTPRN2, RPS6, ANXA1, DNAJC5, PABPC1, HILPDA, PGK1, ENO1, PDE4D, NAP1L1, FLNB, NKD1, DDX1, STC1, HNRNPA2B1, JMJD1C, TMSB10, EGFR, TBC1D22A, MAP1B, LMBR1, NFAT5,
ASPH, ZNF608, BIRC6, CDH13, RPL37A, RPS3, NDRG1, LDHA, HSPA5

Decreased expression (39):
GAPDH NAMPT SERPINE1 GBE1 CXCL8 NALF1 VIM RORA HMGA2 RAP1B PTMA MT2A IGFBP3 FNDC3B TRIO EXT1 TPT1 MED13L HSP90AA1 RABGEF1 MYCBP2 PSD3 FN1 PEG10 PRRC2C
CADM2 HSP90B1 RPS8 RPS12 PDE10A ANKRD11 PTK2 ERO1A SGIP1 GOLGB1 HSP90AB1 EIF1 RPL23 EFNA5

Gene list: Tolmetin_NCI-H596
Tolmetin perturbation in NCI-H596 cell line (Tahoe Therapeutics)
